# Fumaric acid_KATO III

Organism: Homo sapiens
Source: Harmonizome dataset Tahoe Therapeutics Tahoe 100M Perturbation Atlas
Set type: drug perturbation
Association: gene-drug perturbation associations by differential expression of gene following drug perturbation
Measurement: gene expression by RNA-seq

Fumaric acid perturbation in KATO III cell line (Tahoe Therapeutics)

Increased expression (100):
- FGFR2 (fibroblast growth factor receptor 2)
- CEMIP (cell migration inducing hyaluronidase 1)
- MYH9 (myosin heavy chain 9)
- KRT8 (keratin 8)
- GPRC5A (G protein-coupled receptor class C group 5 member A)
- PLEC (plectin)
- KRT18 (keratin 18)
- SLC2A1 (solute carrier family 2 member 1)
- VEGFA (vascular endothelial growth factor A)
- CTNNB1 (catenin beta 1)
- ITGB4 (integrin subunit beta 4)
- HYOU1 (hypoxia up-regulated 1)
- SRRM2 (serine/arginine repetitive matrix 2)
- NCOR2 (nuclear receptor corepressor 2)
- TMSB10 (thymosin beta 10)
- FLNB (filamin B)
- TMSB4X (thymosin beta 4 X-linked)
- LOC112694756 (uncharaterized LOC112694756)
- HNRNPA2B1 (heterogeneous nuclear ribonucleoprotein A2/B1)
- ANLN (anillin, actin binding protein)
- ANXA11 (annexin A11)
- NONO (non-POU domain containing octamer binding)
- BCL2L1 (BCL2 like 1)
- MPRIP (myosin phosphatase Rho interacting protein)
- NUMA1 (nuclear mitotic apparatus protein 1)
- B2M (beta-2-microglobulin)
- EZR (ezrin)
- HLA-B (major histocompatibility complex, class I, B)
- ARGLU1 (arginine and glutamate rich 1)
- ESYT2 (extended synaptotagmin 2)
- NDRG1 (N-myc downstream regulated 1)
- HLA-A (major histocompatibility complex, class I, A)
- FAM13A (family with sequence similarity 13 member A)
- ANKRD11 (ankyrin repeat domain 11)
- RAB6A (RAB6A, member RAS oncogene family)
- BHLHE40 (basic helix-loop-helix family member e40)
- ITGA6 (integrin subunit alpha 6)
- APLP2 (amyloid beta precursor like protein 2)
- SREBF2 (sterol regulatory element binding transcription factor 2)
- NFE2L1 (NFE2 like bZIP transcription factor 1)
- MINK1 (misshapen like kinase 1)
- DDIT4 (DNA damage inducible transcript 4)
- SHB (SH2 domain containing adaptor protein B)
- FAT1 (FAT atypical cadherin 1)
- SET (SET nuclear proto-oncogene)
- CCNY (cyclin Y)
- NIBAN2 (niban apoptosis regulator 2)
- HNRNPA1 (heterogeneous nuclear ribonucleoprotein A1)
- ACTN4 (actinin alpha 4)
- RPL3 (ribosomal protein L3)
- MACF1 (microtubule actin crosslinking factor 1)
- OGT (O-linked N-acetylglucosamine (GlcNAc) transferase)
- OGA (O-GlcNAcase)
- PCBP2 (poly(rC) binding protein 2)
- CD9 (CD9 molecule)
- YWHAG (tyrosine 3-monooxygenase/tryptophan 5-monooxygenase activation protein gamma)
- EEF2 (eukaryotic translation elongation factor 2)
- CEACAM5 (CEA cell adhesion molecule 5)
- YEATS2 (YEATS domain containing 2)
- AFDN (afadin, adherens junction formation factor)
- C6orf132 (chromosome 6 open reading frame 132)
- TNIP1 (TNFAIP3 interacting protein 1)
- TNRC18 (trinucleotide repeat containing 18)
- BCL9L (BCL9 like)
- DNM2 (dynamin 2)
- TAF15 (TATA-box binding protein associated factor 15)
- RNASE12 (ribonuclease A family member 12 (inactive))
- MTHFD2 (methylenetetrahydrofolate dehydrogenase (NADP+ dependent) 2, methenyltetrahydrofolate cyclohydrolase)
- PPP1R15A (protein phosphatase 1 regulatory subunit 15A)
- CNBP (CCHC-type zinc finger nucleic acid binding protein)
- EPHA2 (EPH receptor A2)
- LUC7L3 (LUC7 like 3 pre-mRNA splicing factor)
- EWSR1 (EWS RNA binding protein 1)
- MAML2 (mastermind like transcriptional coactivator 2)
- FHIP1A (FHF complex subunit HOOK interacting protein 1A)
- SPINT2 (serine peptidase inhibitor, Kunitz type 2)
- P4HA1 (prolyl 4-hydroxylase subunit alpha 1)
- SUPT6H (SPT6 homolog, histone chaperone and transcription elongation factor)
- RAI1 (retinoic acid induced 1)
- PICALM (phosphatidylinositol binding clathrin assembly protein)
- TNFRSF10B (TNF receptor superfamily member 10b)
- KMT2D (lysine methyltransferase 2D)
- TPM3 (tropomyosin 3)
- EIF4H (eukaryotic translation initiation factor 4H)
- TBCD (tubulin folding cofactor D)
- CALR (calreticulin)
- JUP (junction plakoglobin)
- WWC1 (WW and C2 domain containing 1)
- CPNE1 (copine 1)
- ITGA3 (integrin subunit alpha 3)
- COPG1 (coat protein complex I subunit gamma 1)
- HSPA8 (heat shock protein family A (Hsp70) member 8)
- ASAP2 (ArfGAP with SH3 domain, ankyrin repeat and PH domain 2)
- CD46 (CD46 molecule)
- DDX6 (DEAD-box helicase 6)
- HSPA9 (heat shock protein family A (Hsp70) member 9)
- PTPRN2 (protein tyrosine phosphatase receptor type N2)
- PKM (pyruvate kinase M1/2)
- SPTAN1 (spectrin alpha, non-erythrocytic 1)
- KRT19 (keratin 19)

Decreased expression (100):
- HSPA5 (heat shock protein family A (Hsp70) member 5)
- GAPDH (glyceraldehyde-3-phosphate dehydrogenase)
- HSP90B1 (heat shock protein 90 beta family member 1)
- LMO7 (LIM domain 7)
- AGR2 (anterior gradient 2, protein disulphide isomerase family member)
- TPT1 (tumor protein, translationally-controlled 1)
- PDIA3 (protein disulfide isomerase family A member 3)
- GMDS (GDP-mannose 4,6-dehydratase)
- CEACAM6 (CEA cell adhesion molecule 6)
- TMEM123 (transmembrane protein 123)
- CANX (calnexin)
- CDK13 (cyclin dependent kinase 13)
- SLC38A2 (solute carrier family 38 member 2)
- PARP14 (poly(ADP-ribose) polymerase family member 14)
- TMC5 (transmembrane channel like 5)
- PTPRK (protein tyrosine phosphatase receptor type K)
- GOLGB1 (golgin B1)
- SLC7A11 (solute carrier family 7 member 11)
- EHBP1 (EH domain binding protein 1)
- POF1B (POF1B actin binding protein)
- ATF7IP2 (activating transcription factor 7 interacting protein 2)
- ANXA2 (annexin A2)
- RAB1A (RAB1A, member RAS oncogene family)
- SCD (stearoyl-CoA desaturase)
- TAX1BP1 (Tax1 binding protein 1)
- CD55 (CD55 molecule (Cromer blood group))
- RPS25 (ribosomal protein S25)
- FNDC3B (fibronectin type III domain containing 3B)
- TM4SF1 (transmembrane 4 L six family member 1)
- DNAJC3 (DnaJ heat shock protein family (Hsp40) member C3)
- SLC38A1 (solute carrier family 38 member 1)
- SEC31A (SEC31 homolog A, COPII component)
- RTN3 (reticulon 3)
- NCOA7 (nuclear receptor coactivator 7)
- AHR (aryl hydrocarbon receptor)
- TNFRSF21 (TNF receptor superfamily member 21)
- MCU (mitochondrial calcium uniporter)
- EIF1 (eukaryotic translation initiation factor 1)
- FTL (ferritin light chain)
- TMTC2 (transmembrane O-mannosyltransferase targeting cadherins 2)
- IARS1 (isoleucyl-tRNA synthetase 1)
- STAU1 (staufen double-stranded RNA binding protein 1)
- CD2AP (CD2 associated protein)
- CDK6 (cyclin dependent kinase 6)
- ZSWIM6 (zinc finger SWIM-type containing 6)
- LMAN1 (lectin, mannose binding 1)
- PLSCR1 (phospholipid scramblase 1)
- FTH1 (ferritin heavy chain 1)
- ATP1B1 (ATPase Na+/K+ transporting subunit beta 1)
- SP100 (SP100 nuclear body protein)
- KLF5 (KLF transcription factor 5)
- GULP1 (GULP PTB domain containing engulfment adaptor 1)
- EIF4G3 (eukaryotic translation initiation factor 4 gamma 3)
- SLCO1B3-SLCO1B7 (SLCO1B3-SLCO1B7 readthrough)
- ANKHD1 (ankyrin repeat and KH domain containing 1)
- CATSPERB (catsper channel auxiliary subunit beta)
- PATJ (PATJ crumbs cell polarity complex component)
- DSTN (destrin, actin depolymerizing factor)
- STAT1 (signal transducer and activator of transcription 1)
- GPHN (gephyrin)
- RPL34 (ribosomal protein L34)
- GCLC (glutamate-cysteine ligase catalytic subunit)
- PCSK5 (proprotein convertase subtilisin/kexin type 5)
- COPB2 (coat protein complex I subunit beta 2)
- RPS24 (ribosomal protein S24)
- GOLGA4 (golgin A4)
- BRAF (B-Raf proto-oncogene, serine/threonine kinase)
- ATM (ATM serine/threonine kinase)
- IER3 (immediate early response 3)
- EMP1 (epithelial membrane protein 1)
- XAF1 (XIAP associated factor 1)
- RPS8 (ribosomal protein S8)
- SPDYA (speedy/RINGO cell cycle regulator family member A)
- RAB2A (RAB2A, member RAS oncogene family)
- FRMD5 (FERM domain containing 5)
- PPIB (peptidylprolyl isomerase B)
- INTS6 (integrator complex subunit 6)
- EXT1 (exostosin glycosyltransferase 1)
- GPX2 (glutathione peroxidase 2)
- BPTF (bromodomain PHD finger transcription factor)
- GFPT1 (glutamine--fructose-6-phosphate transaminase 1)
- RPS6 (ribosomal protein S6)
- UGGT2 (UDP-glucose glycoprotein glucosyltransferase 2)
- HM13 (histocompatibility minor 13)
- TRAM1 (translocation associated membrane protein 1)
- DEK (DEK proto-oncogene)
- SSR1 (signal sequence receptor subunit 1)
- HMGA1 (high mobility group AT-hook 1)
- HSPD1 (heat shock protein family D (Hsp60) member 1)
- RABGEF1 (RAB guanine nucleotide exchange factor 1)
- RSL1D1 (ribosomal L1 domain containing 1)
- CADPS2 (calcium dependent secretion activator 2)
- FAF1 (Fas associated factor 1)
- MUC17 (mucin 17, cell surface associated)
- MTDH (metadherin)
- ALCAM (activated leukocyte cell adhesion molecule)
- HMGB1 (high mobility group box 1)
- TXNRD1 (thioredoxin reductase 1)
- SQSTM1 (sequestosome 1)
- NPSR1 (neuropeptide S receptor 1)
